Gene set: CRCGN015_MCF10A.WT.HP_24H:E08
Species: Homo sapiens
Database: Harmonizome dataset Carcinogenome Chemical Perturbation Carcinogenicity Signatures
Description: methenamine 33.49 um perturbation at 24 h in MCF10A.WT.HP (Carcinogenome)
Set type: small molecule perturbation
Association: gene-small molecule perturbation associations by differential expression of gene following small molecule perturbation
Measurement: gene expression by L1000 assay

Increased expression (11):
- ADAM10 (ADAM metallopeptidase domain 10)
- OXSR1 (oxidative stress responsive kinase 1)
- GNAI1 (G protein subunit alpha i1)
- EDEM1 (ER degradation enhancing alpha-mannosidase like protein 1)
- VGLL4 (vestigial like family member 4)
- FGFR4 (fibroblast growth factor receptor 4)
- KIF5C (kinesin family member 5C)
- KDM5D (lysine demethylase 5D)
- GRB10 (growth factor receptor bound protein 10)
- MNAT1 (MNAT1 component of CDK activating kinase)
- COMP (cartilage oligomeric matrix protein)

Decreased expression (12):
- NPDC1 (neural proliferation, differentiation and control 1)
- HMG20B (high mobility group 20B)
- BAG3 (BAG cochaperone 3)
- GDF15 (growth differentiation factor 15)
- FBXO21 (F-box protein 21)
- QPCT (glutaminyl-peptide cyclotransferase)
- PIK3C2B (phosphatidylinositol-4-phosphate 3-kinase catalytic subunit type 2 beta)
- ARID4B (AT-rich interaction domain 4B)
- ZRSR2 (zinc finger CCCH-type, RNA binding motif and serine/arginine rich 2)
- CKMT2 (creatine kinase, mitochondrial 2)
- SMC1A (structural maintenance of chromosomes 1A)
- KDM5C (lysine demethylase 5C)
